Organism: Homo sapiens
Source: Enrichr library MCF7 Perturbations from GEO
Set type: genes differentially expressed in MCF7 cells after a perturbation
Resource: http://www.ncbi.nlm.nih.gov/geo/

Up-regulated or higher (433):
ABRACL, ACKR3, ACOT13, ACP6, ACTL6A, ADI1, ADIPOR1, AHCY, AKR1C3, ALDOA, AMD1, AMZ2, ANXA2, ANXA2P2, ANXA7, AP1S1, AP2M1, APEX1, AQP3, ARL6IP1, ARPC1A, ARPC1B, ARPP19, ARRDC3, ASNSD1,
ATP1B1, ATP5F1B, ATP5F1E, ATP5MC2, ATP5MC3, ATP5ME, ATP5MJ, ATP5MK, ATP5PF, ATP5PO, ATP6AP1, ATP6V0D1, ATRAID, ATXN7L3B, AUP1, B2M, BAMBI, BASP1, BCAP31, BCAS3, BOD1, BZW1, C12orf57, C17orf58, C1QBP,
CAPNS1, CCNC, CCNG1, CCT3, CD24, CDIPT, CEACAM6, CEBPB, CHCHD1, CHCHD2, CHMP2B, CIAO2A, CISD1, CKS1B, CLDN3, CLDN7, CLIC1, CMC1, CMPK1, CMTR2, CNIH1, COPS5, COPZ1, COX5A, COX5B,
COX6A1, COX6B1, COX7A2L, COX7B, COX8A, COXFA4, CREG1, CUTA, CYC1, CYP1B1, CYTOR, DBF4, DCPH1, DCTPP1, DCXR, DEPDC1B, DLD, DNAJC15, DOLPP1, DPM1, DSTN, DYNLL1, DYNLT1, EBAG9, EDF1,
EEF1A2, EEF1D, EEF2, EIF1AX, EIF2A, EIF3G, EIF3H, EIF3I, EIF3M, EIF4G2, ELOB, ELOC, ELOVL1, ENO1, ENOPH1, ENSA, EPB41L4A-AS1, ERH, ERP29, ETFA, FIS1, FLNA, FTH1, FTL, FUCA2,
GABARAP, GADD45A, GAS5, GATD3, GCSHP5, GDE1, GDI2, GET1, GHITM, GLRX5, GNB2, GNG10, GNG5, GOLPH3, GPI, GPX4, H2AC6, H2BC12, HARS1, HIGD2A, HIKESHI, HILPDA, HLA-DRB1, HMGN3, HNRNPK,
HSD17B10, HSPA1A, HSPE1, IER3, INHBB, IRAK1, ISCU, ISOC1, JPT1, JTB, KDELR2, KIAA1191, KLHDC2, KPNA2, KRT10, KRT80, KYNU, LAMTOR1, LAMTOR5, LAPTM4A, LAPTM4B, LGALS1, LINC00052, LOC100129361, LOC100506847,
LOC728825, LSM5, LXN, LYPLA1, MAL2, MAPK6, MEST, MFSD1, MGAT4B, MICU2, MIF, MIR21, MITD1, MKNK2, MMADHC, MORF4L1, MPLKIP, MREG, MRPL10, MRPL11, MRPL3, MRPL32, MRPL33, MRPL36, MRPL53,
MRPS18B, MRPS21, MRPS23, MRPS24, MRPS28, MRPS33, MSMB, MT-CO3, MTCH1, MTX1, MYO1B, NAA20, NAA38, NAA50, NAF1, NAXE, NCBP2AS2, NDUFA1, NDUFA12, NDUFA13, NDUFA3, NDUFA8, NDUFB1, NDUFB10, NDUFB11,
NDUFB4, NDUFB5, NDUFB9, NDUFC1, NDUFS2, NDUFS3, NDUFS6, NDUFS8, NDUFV2, NDUFV3, NEDD8, NELFCD, NHP2, NME1, NME1-NME2, NOL11, NOP10, NPTN, NQO1, NRAS, ODC1, OST4, OSTC, P4HB, PABPC4,
PARK7, PCNA, PDCD10, PDZD11, PEBP1, PEDS1, PFDN5, PFN2, PGAM1, PHB1, PHB2, PHLDA2, PIR, PLK2, PMEPA1, PNRC1, POLE3, POLR1D, POLR2G, POLR2I, POLR2J, POLR2K, PPA1, PPIB, PPP1CA,
PPT1, PRDX1, PRDX2, PRDX4, PRDX5, PRMT6, PRR13, PSMA1, PSMA4, PSMA6, PSMA7, PSMB3, PSMB4, PSMB5, PSMB6, PSMC1, PSMC3, PSMC4, PSMC5, PSMC6, PSMD10, PSMD8, PSME1, PSMG2, PTMAP5,
PUF60, QARS, RAB5IF, RAN, RAP2C, RCN2, REEP5, RHOA, RHOC, RNASEK, RND3, RNF11, RNF7, RPA3, RPL17, RPL18AP3, RPL19, RPL22, RPL22L1, RPL26, RPL26L1, RPL29, RPL36, RPL36AL, RPL4,
RPL7L1, RPL8, RPLP0P6, RPN1, RPP25L, RPP40, RPS13, RPS14P3, RPS8, RPS9, RRAGA, RSL24D1, RTRAF, S100A10, S100A11, S100P, SAC3D1, SCOC, SDCBP, SDF4, SEC11A, SEC22B, SEC23A, SEC23B, SELENOF,
SELENOS, SEM1, SETP4, SF3B5, SLC25A39, SLC25A6, SLC3A2, SLC7A5, SMIM26, SNHG16, SNHG19, SNHG29, SNHG8, SNRNP25, SNRPB, SNRPC, SNRPD2, SNRPF, SNX6, SOD1, SPCS1, SRI, SRP14, SRP19, SRSF2,
SRSF9, SSBP1, SSR2, SSR4, STARD7, STIP1, STRA13, STRAP, STUB1, SUPT4H1, SYNGR2, TATDN1, TAX1BP3, TKT, TM9SF2, TMBIM6, TMED7, TMEM123, TMEM126A, TMEM14C, TMEM167A, TMEM203, TMEM258, TMEM9, TMX1,
TOMM5, TOMM7, TPD52, TPD52L2, TPI1, TRIAP1, TRIM16, TRMT112, TSEN34, TVP23B, UBA2, UBE2S, UBL3, UQCR10, UQCR11, UQCRC1, UQCRFS1, UQCRH, UQCRQ, USP32P2, VAMP7, VAMP8, VDAC2, VKORC1, VPS25,
WDR83OS, XPOT, YBX1, YWHAZ, ZFAS1, ZNG1A, ZNG1F, ZNHIT1

Down-regulated or lower (167):
SETD1B, CA2, RPL36A, SLC25A5, BCAS2, RPL24, CALM2, TMSB4X, MRFAP1, ARPC2, SRP9, TPT1, TOP2A, HNRNPA3, HMCN1, HMGN1, TUBB4B, RPL30, EMP2, PRR11, HSPH1, C2orf69, H3P6, MT-CO1, SMC4,
HMGN2, SLC39A6, RPS23, TRMT5, GGCT, HSPA1B, KRT18, DKK1, UBC, HSPD1, CDK2AP1, NBPF15, PRC1, RPLP0, RPL39, MT-CO2, CDV3, TOPBP1, NBPF14, RASEF, RPS29, COX6C, RDX, SEC13, SMIM14,
RPL6, BPTF, EVL, NACA, TXNIP, TOB1, SUMO2, CFL1, RPL12, HSP90AA1, HMGB2, TSPAN13, ACTG1, MT-ND3, GLA, TFF1, GATA3, KIF5B, TUBA1B, RHOBTB3, NDUFAB1, NSA2, HUWE1, CKS2, NBPF9,
RPL5, RPS24, MT-ND2, HSPB1, WWP1, TCEAL3, MYL6, NPM1, CELSR2, PTMA, CSDE1, SYTL2, HSPA8, RPS7, H4C3, TUBA1C, RPS2, ALCAM, KARS1, ATAD2, MTHFD1, GAPDH, MYB, NRCAM, MYO5C,
TUBB, HNRNPA1L2, PSMD6, DCAF6, OSR2, CDK1, RRM2, RPL41, SLC38A2, H3-3B, RPS19, RAB31, MT-ND4, MYL12A, GNAS, H2AZ1, AGR3, MGP, AMIGO2, LPCAT1, NUCKS1, FTH1P5, RPL7A, ASPM, AGR2,
KRT19, MIR1244-3, SFXN2, BRIP1, TRIM37, RPS27, RPL13AP6, RPL23A, SET, TPD52L1, CLTC, ZFP36, EAF1, EEF1A1, ELOVL7, RPSA, HSPA5, MT-ATP6, TPR, DUT, SYTL5, DSP, TOP1, ANKRD36B, RPL34,
COL21A1, RPS15A, HSP90B1, IDI1, RPS17, RPL32, MALAT1, BOLA2B, HEBP1, RPS4X, SLC38A1, RPS3A, RPS20, EPCAM, UGDH, SRRM1, RPS18

Set: transfection with siRNA targeting metastasis suppressor MAPK14 GSE53668 mcf7:256
Study: GSE53668
